MGS722 Murine age10wk left ventricle male transverse aortic constriction estrogen receptor beta KO v sham GSE18224
Mus musculus, Enrichr library SysMyo Muscle Gene Sets

Study: GSE18224
Set type: genes differentially expressed in disease samples or models against controls
Resource: http://sys-myo.rhcloud.com/

Down-regulated or lower (131):
Kcnd2, Rin2, Tmod3, Map2k4, Slc25a30, Slc20a2, Lbr, Arl6ip1, Idh3a, Fblim1, Rab3a, Cand1, Tspan7, Pde3a, Slc25a17, L2hgdh, Atpaf1, Rab18, Rbfox1, Ryr2, Ces1d, Hsd11b1, Pkd2l2, Msn, Ebf3,
Commd10, Clcn3, H2-Aa, Bcl2l11, Adam10, Akt2, Cavin2, Scara5, Aqp7, Mapk9, Gabpa, Acsl1, Abtb3, Ano10, Epb41l3, Slc25a3, Rlig1, Ank, Fam91a1, Mfap3l, Tmem47, Asb14, Hcfc2, Mlf2, Il15,
Ccdc141, Tnni3k, Sh3kbp1, Ddx6, Pgm5, Isoc1, Rxrg, Slc4a7, Ltbp1, Stk39, Serinc1, Kansl1, Rnf14, Acbd3, Pdlim5, Senp7, Rtn2, Il6st, Atrx, Slc5a6, Ugcg, Son, Pafah1b2, Slc16a7, Kcnj3,
Ccl11, Dnajc3, Echs1, Rab10, Mtfr1, Maob, Fastkd3, Gpalpp1, Nebl, Dlg1, Steap4, Dglucy, Cenpf, Dusp10, Tubgcp5, Aqp4, Ankrd50, Canx, Tbc1d10c, Cxadr, Htra1, Snrpn, Pla2g5, Wls, Iws1,
Lingo3, Vps13a, Rsl1d1, Homer1, Aplp2, Aldob, Ptp4a2, Dip2c, H2-Eb1, Snx18, Phtf2, Ift81, Gja3, Atl2, Cep350, Zc3h12c, Magt1, Ptbp3, Eaf1, Abcc9, Ghr, Cxcl1, Hsp90b1, Cnmd, Cox6b2,
Fbxw5, Cacnb2, Fyttd1, Tmem35a, Spty2d1, Fgf16
